# KCNN4 knockdown 96h HEPG2

Organism: Homo sapiens
Source: Enrichr library L1000 Kinase and GPCR Perturbations
Set type: genes differentially expressed after knockdown, knockout, mutation or overexpression of the named gene
Resource: https://clue.io/

Up-regulated or higher (300):
PSMG1, DDX4, RAPGEF2, SLC25A17, MSRA, DNAJC28, YTHDC1, PID1, SPATA1, FCAR, TRAV8-3, UNC13A, HACL2, RFPL3S, SLC38A7, TBL1X, DALRD3, KCNIP1, KDM5A, OGDHL, DAG1, CDC123, TK2, DGCR11, TUBA4B,
TNFRSF8, WASHC3, GRM7, HDLBP, ARHGAP26, ZFPL1, SULT2A1, RASSF4, SFI1, LHB, PAPPA2, SEC14L3, KRT12, ATRX, CNOT4, ATG10, MCF2L-AS1, ZNF322P1, DHX38, PACRG, SPN, ABHD6, HNRNPU, RPL9, PHF14,
RPA4, USP29, C2orf68, LOC100130741, RGS7, UBC, ZNF280A, CA7, NR6A1, ZBTB22, PLEK, LETM1, SLC35F6, ABCD4, PREX2, KIF1C, HOXA4, EIF4E, ANO10, CDK2AP2, LOC100127886, PCDHA5, IL33R, MRPL18, LINS1,
HOXC11, RALGDS, IFT54, SCN8A, TCF25, UTF1, ATXN3, DYNC1LI2, NOL8, VILL, REST, FAM20B, SLC17A2, SSTR4, DOP1B, MBOAT7, ADH5, ALPI, TMEM8B, RFXAP, DYM, DDX52, POFUT1, ZFP2, PEX5,
LARGE1, IMPG1, PNLIPRP2, RAD51C, ELOC, ZNF33B, SPATA2, LIPA, RAB28, C8B, LOC100134713, LUZP2, GPR3, ZNF7, PSG2, ELL2, UBE2K, MTM1, TAF4B, CHST8, LOC80054, AHSA1, L1CAM, HAND1, HMGB3,
HOXB9, UBE2B, FHL5, SLCO1C1, MRPS14, ULBP1, ZNF839, RNLS, EMC1, NKX2-1, IFNA2, DDX42, ZNF355P, TAPT1, RBFA, CCDC33, WNT16, TSSC4, HSPH1, ZNF512B, SLC12A4, PURA, RPS3A, RAD52, PTPN11,
PCCA, BBS9, KIF25-AS1, VGLL3, CASK, CFAP70, TUBG2, SHCBP1L, SLC22A3, CDC37, USP27X, SCARB1, CHAT, GAP43, ZFHX4, CERNA1, OCRL, POLH, NLGN4Y, KAT5, ABI3BP, RAB4A, SMARCA2, BCKDHB, ABCA5,
SH3PXD2A, MAP2K4, MYCBP, AARS1, ZBED2, ANKS1B, OPRL1, RPL13, ZNF160, ADAM5, QTGAL, MTMR3, UNC5C, MGC12488, GLP1R, TIMM17B, INPP4B, A4GALT, ITFG2, BTG4, CELA2B, CDHR1, POU2F2, TAF4, SMIM8,
ADAM22, SREK1, C3orf36, SULT1E1, ADAR, DNAJB12, SEC13, ZIC4, S100G, ARHGAP28, AGO4, PRPF4, NPHS1, DUSP22, SLC1A2, SOCS6, ASPSCR1, DCAKD, L3MBTL1, TOB2, RAPGEF4, SEMA3D, LOC100130331, LRRC59, RETREG3,
MRE11, ZCWPW1, ZBBX, ACOT8, RTF2, FAM182B, THAP9, FLJ11292, SLC17A4, ZNF23, FAAH, KLHL18, PPFIA1, IL3, ASCL3, KCNJ13, RPS27, CEBPG, CEP152, ADNP, KCNV2, AZIN1, SYK, IFNA17, DCUN1D2,
FFAR3, LOC220594, GRIK1, DAGLA, NAT9, ACSL6, ADGRE3, TTC19, NOX3, H2BC4, DELEC1, ONECUT1, FOXH1, PURG, SCN11A, TRPC4AP, HOXA3, XIAP, YY1, IFT88, SLC28A3, FTSJ3, NCLN, MRPL12, PPP1R15A,
TAAR3P, KLHL28, VAV2, SRD5A3, PPIE, SCGN, DCAF13, ZFR, PRR14L, SIAH1, TDRD1, DLGAP2, NAP1L1, ABCB11, PCSK6, NXF2, CCNE2, RNF111, LZTS1, RPL7, SUGP1, STRADA, ACSBG1, PSG7, SLC6A1

Down-regulated or lower (300):
ABCC10, ADAM19, ADAM8, ADAMTS8, ADGRL1, ADRA1A, AKT2, ALKBH4, ALOX12B, AMELY, AMN, ANAPC1, ANKRD2, AOC4P, APBA1, APEX1, APOBEC2, ARHGAP12, ARHGAP5, ARHGEF10L, ARID4B, ASAP3, ATP2A1, AVP, BAZ2B,
BORA, BPESC1, BRPF1, BTN2A3P, C13ORF41, C14ORF56, C17orf75, CABP2, CACNA1G, CACNA1H, CACNG1, CASQ2, CBLL1, CCDC82, CCN2, CD27, CD79A, CD8A, CDH15, CEACAM21, CEMP1, CENPQ, CEP57, CNPY4, COL5A2,
COPS7B, CRHR2, CRYGA, CSRP3, CXCL12, CXCR3, CYLC1, CYP2C19, DHFR, DHRS12, DHX29, DLG5, DNAAF8, DNAJC8, DRD4, DSTYK, DTX3, DTX4, DYRK1B, EDRF1, EFEMP2, EFHC1, EIF2AK2, EMSY, ENTR1,
EPPK1, EXO1, EXOSC9, EXTL1, FANCE, FECH, FGF21, FRMD1, FUT1, GABRG3, GALC, GATA1, GATA3, GCK, GHSR, GLRA1, GNA11, GNAI3, GNB1L, GNG10, GPATCH4, GPR135, GPR21, GPR31, GPR32,
GPR50, GSG1, GSTCD, GTPBP1, GTPBP2, GUCY2F, GYPE, GZMH, GZMM, H3C6, H6PD, HAO1, HCG26, HEPH, HHIPL2, HIP1R, HIVEP3, HRK, HTR4, HYOU1, IDH1, IDI2-AS1, IFNA21, IFNA5, IGH,
IHH, IL24, IL2RB, INAVA, INSRR, INTS15, ITFG1, ITPK1, JAK3, JPH2, JPH3, JPT2, KAT6A, KCNC2, KIAA0586, KIAA1661, KIF20B, KIFBP, KRT35, KRTAP9-9, KSR1, LAMP2, LOC100131532, LOC100506571, LOC284244,
LOC389906, LOC92249, LRP1, LRRC14, MACROH2A2, MADD, MAFK, MAGEA11, MAN2C1, MAP1B, MAPK1IP1L, MARK2, MECP2, MED20, MED9, MEGF6, METTL4, MGC4859, MIIP, MRPL13, MRPS18A, MRPS18C, MTHFD1, MTNR1B, MXD3,
MYO1F, MYO5A, MYO9B, MZB1, NENF, NEUROG1, NFE2L3, NKG7, NPHS2, NPRL3, NXN, OGG1, OR10C1, OR1G1, OR3A2, OSGIN2, PATZ1, PAX3, PAX7, PBX2, PCNA, PDE11A, PDGFB, PFKL, PHF2,
PHF20, PHKG2, PHTF2, PKP1, PLEKHH3, POLG, POLM, POLR2J2, PPP6R2, PPY2P, PRDM14, PRKAG2, PRKCG, PRKD1, PSMB5, PSMD1, PTH1R, RANGAP1, RASA3, RBM12B-AS1, RBM48, RBMX2, RBPJL, RECQL4, RENBP,
RND3, RPL22, RPL23AP32, RPP30, RS1, RXFP3, SCFD1, SCNN1D, SCNN1G, SETMAR, SF3A2, SGF29, SH2B2, SH3BGRL3, SIGLEC8, SLC22A11, SLC25A42, SLC35A1, SLC5A5, SLC6A5, SLIT1, SMAD9, SMAGP, SOX1, SOX3,
SPON2, SPTBN4, SRRT, STAB2, STAG1, STX2, SUN2, SUPT3H, TACSTD2, TAS2R9, TBC1D29P, TBR1, TCF3, TCHH, TERF1, TEX41, TMEM248, TNFRSF13B, TNFSF11, TP63, TRAPPC10, TRDN, TRIB1, TRPC3, TRPC7,
TRPM1, TTTY2, TUBA1A, TUBD1, TUT4, TXLNG, UBXN4, UFD1, USP10, USP15, USP25, VPS16, WDHD1, ZBP1, ZFP37, ZKSCAN4, ZNF157, ZNF174, ZNF202, ZNF385D, ZNF510, ZNF75D, ZNF771, ZNF79, ZW10
